Hs Lesional Nonlesional Skin GSE155176 4
Homo sapiens, Enrichr library RNAseq Automatic GEO Signatures Human

Study: GSE155176
Set type: genes differentially expressed between conditions of a GEO RNA-seq study

Up-regulated or higher (250):
ABCC1, ABCG4, ACKR2, ACP5, ADAM19, ADAMDEC1, AGAP2, AHCY, AKNA, AKR1B10, AP3D1, ARPC1B, ARRB2, ARSB, ARSF, BLNK, C11orf24, C1R, CALR, CAP1, CAPNS1, CARD6, CARHSP1, CBX2, CC2D1B,
CD24, CD276, CD68, CDH3, CDK5R1, CFB, CGAS, CHI3L2, CHST11, CKAP4, CLCA2, CLEC7A, CNGB1, CNN2, COTL1, CRABP2, CSTB, CTSB, CTSC, CTSL, CXCL6, CYBB, CYBC1, CYP2S1, DEFB4A,
DENND2B, DOK3, DSC2, DTX3L, DYSF, EFHD2, EHBP1L1, EIF2B2, ENO1, EPHB2, ETHE1, FABP5, FABP5P7, FBLIM1, FBXO10, FBXO46, FBXO6, FCER1G, FCMR, FERMT3, FLOT2, FPGS, FSCN1, FUT2, FUT3,
GALE, GALNT6, GAPDH, GJB2, GJB6, GMPPB, GNAI2, GPR15LG, GPR4, GPR68, GPRIN1, GPSM3, GSDME, GYS1, HEPHL1, HRH2, IFI16, IFITM1, IFITM3, IL12RB2, IL13RA1, IL4I1, IL4R, IL7R, INA,
IPO13, ITGB2, JAK3, KCNJ15, KCTD21, KLHDC7B, KLK13, KLK6, KRABD3, KRT16, KRT16P1, KRT16P3, KRT16P6, KRT6A, KRT6B, KRT6C, KYNU, LCN2, LGALS9B, LGALS9C, LILRB1, LILRB4, LIMK1, LIPG, LPCAT1,
LYN, MAP4K4, MBOAT7, MDFI, MLKL, MMP9, MS4A14, MTCL1, MTHFD1L, MYO1H, MYOM3, NABP1, NAV1, NES, NETO2, NLRX1, NMI, NRP2, P2RY2, P4HB, PACS1, PARP9, PCP4L1, PDIA4, PDPN,
PGAM1, PGF, PI3, PITPNM1, PKM, PLA2G4D, PLAU, PLBD1, PLD2, PML, PMM2, POLR3G, PROB1, PRSS22, PRSS27, PTAFR, PXDN, PYGL, QSOX1, RAB31, RAC2, RALB, RDH16, RHCG, RP11-196G11.1,
RRBP1, S100A11, S100A12, S100A7, S100A7A, S100A8, S100A9, SACK1A, SAMD9, SASH3, SCO2, SEC61A1, SELENON, SERPINA1, SERPINB1, SERPINB13, SERPINB3, SERPINB4, SERPINB9, SHC1, SHISA5, SLC35C1, SLC38A7, SLC43A2, SLC52A3,
SLC6A14, SNX20, SP110, SPRR1B, SPRR2A, SPRR2B, SPRR2D, SPRR2F, SPRR2G, ST14, ST6GALNAC1, STING1, STRIP2, SYNPO, TCAF2, TCN1, TDO2, TENM2, TEX101, TFEC, TGFB1, TGM2, TMC6, TMEM132A, TMEM256-PLSCR3,
TMEM45B, TMPRSS11D, TMPRSS4, TNFRSF21, TNFRSF4, TNIP3, TPBG, TPI1, TRIM17, TTC39A, TTYH3, TUBB3, TUBB6, TXNDC5, TYMP, UNC13D, USB1, VCP, VNN3P, VSNL1, VWA1, WDR77, XDH, YKT6, ZNF503

Down-regulated or lower (250):
AACS, ABCA10, ABCA5, ABCC3, ACADL, ACAT1, ACSF2, ACVR2A, ADCY2, AGFG2, AGO4, AHSA2P, ALAD, ALCAM, ALDH3A2, AMY2B, ANG, ANKFN1, ANKH, ANKRD33B, ANKRD36B, ANO1, APBA1, ARHGEF26, ARHGEF28,
ARMCX4, ASPA, ATG14, ATP2B2, ATP6V0A2, BBS2, BCL2, BEX4, BOC, BTC, C14orf132, C1orf21, C9orf152, CA13, CA3, CAB39L, CABLES1, CACNA2D2, CATSPERG, CBX7, CCNB1IP1, CCND1, CCSAP, CDHR1, CDON,
CEP126, CEP68, CEP95, CERS6, CFAP70, CHAD, CHIC1, CHP2, CHPT1, CLDN1, CLDN8, CLEC2A, CMAHP, CMYA5, COBL, COL21A1, COQ8A, CRBN, CRY2, CRYAB, CTDSPL, CTPS2, CYBRD1, CYP39A1, CYP3A5,
CYP4F12, DCAF16, DCST2, DDB2, DEGS1, DGAT2, DMAC2L, DTWD1, EDA, EEF2K, EFHC1, EFNA5, ENTREP1, EPB41L4B, EPHB1, FAM117A, FAM117B, FAM13A, FHL1, FOXN3, GAL3ST4, GAN, GAS6, GDF7, GDPD2,
GGT7, GJB4, GLUD1, GMNN, GPC2, GPD1L, GPRASP2, GSTM2, HAUS7, HLF, HMCN2, HOPX, HSD11B1, HUNK, ID4, IL17RE, IL20RA, IL34, IMMP2L, INPP5A, IQCN, JADE1, KCNJ1, KIAA1671, KLHDC2,
KLRF2, KRT77, LGALS3, LGR6, LONRF1, LYPD6B, MAGI1, MATN2, MEGF6, MFSD2A, MGME1, MICU1, MTR, MTURN, N4BP2L1, N4BP2L2, NAP1L2, NEMP1, NFIB, NIPAL3, NLRP1, NPY1R, NSMCE4A, OCLN, PAIP2B,
PAK3, PAMR1, PARD3, PARD3B, PDCD4, PDZD2, PDZD4, PELI2, PGRMC2, PHYH, PHYHD1, PHYHIP, PLCH2, PLEKHG5, PLLP, PLXNA4, PNPLA7, POFUT3, POU6F1, PPP2R2B, PRKCB, PTPN21, RAB3B, RAI14, RAPGEFL1,
RAVER2, RERGL, RETREG1, RFESD, RGMB, RHOBTB3, RHOU, RORA, RORC, RP11-507K12.1, RP11-848P1.9, RPAIN, RPS6KA6, RRAGB, RRP7BP, RTN3, SAPCD1, SARM1, SCCPDH, SCD5, SCEL, SCIN, SDC4, SERPINA12, SHMT1,
SLC25A27, SLC47A1, SLCO3A1, SMAD4, SMIM10L2A, SNCA, SNCG, SNTB1, SOX6, SPAG16, SPATA18, SPATA6, SRGAP2, SRGAP2C, SRSF5, STUM, STXBP6, SYNE1, TCEAL1, TCEAL4, TCTN2, TEF, TGFBR3, TLE1, TMEM116,
TMEM132B, TMEM237, TMEM50B, TNNT2, TRPV6, TTC21B, UBN2, USP30, UST, VKORC1L1, WNK2, WNT2B, ZBTB44, ZC3H6, ZDHHC11B, ZDHHC9, ZNF204P, ZNF256, ZNF273, ZNF277, ZNF577, ZNF652, ZNF704, ZNF711, ZSCAN18
